Organism: Homo sapiens
Source: Enrichr library LINCS L1000 Chem Pert
Set type: genes differentially expressed after treatment with a drug or compound
Resource: https://clue.io/

Up-regulated or higher (25):
ALG12, ANGPT2, APOA1, APOF, ARHGAP12, BABAM2, CDC45, CDH2, CYP11A1, DNAJB4, EPB41L1, FZR1, GBE1, H2BC8, HMGA2, INTS3, IPO9, KNOP1, MTMR7, PRY, RECK, VIPAS39, WASHC3, XK, ZNF862

Down-regulated or lower (16):
- CDC6 (cell division cycle 6)
- CEBPA (CCAAT enhancer binding protein alpha)
- PDE4DIP (phosphodiesterase 4D interacting protein)
- EHD2 (EH domain containing 2)
- BTD (biotinidase)
- CHRNA5 (cholinergic receptor nicotinic alpha 5 subunit)
- PHC1 (polyhomeotic homolog 1)
- NIPSNAP1 (nipsnap homolog 1)
- RADX (RPA1 related single stranded DNA binding protein, X-linked)
- DMP1 (dentin matrix acidic phosphoprotein 1)
- H2BC8 (H2B clustered histone 8)
- HYOU1 (hypoxia up-regulated 1)
- LEF1 (lymphoid enhancer binding factor 1)
- HLA-DRA (major histocompatibility complex, class II, DR alpha)
- EPS8L2 (EPS8 signaling adaptor L2)
- PRDX6 (peroxiredoxin 6)

Gene set: CPC009 VCAP 6H-cetirizine dihydrochloride-10.0
